Organism: Rattus norvegicus
Source: Enrichr library DrugMatrix
Set type: genes differentially expressed in rat or human cells and tissues after a compound
Resource: https://ntp.niehs.nih.gov/drugmatrix/

Up-regulated or higher (307):
Aadat, Abhd14a, Abhd14b, Abhd17c, Abtb2, Acaa1b, Acadm, Acox1, Acsl1, Acsl3, Acsl4, Acsm2, Adh1c, Adi1, Adora3, Agtrap, Agxt2, Aifm1, Ak4, Akap4, Aldh6a1, Amfr, Ammecr1l, Anp32a, Atad1,
Atp5f1c, Atp5f1d, Atp6v0e2, Baat, Banf1, Bckdhb, Bdh2, Bpnt1, Bsg, Btf3, Ca2, Calml4, Canx, Ccn2, Cd74, Cdkn1a, Ceacam9, Cela1, Cfap20, Chpt1, Chst10, Churc1, Cisd1, Cisd2, Cldn3,
Cndp1, Cnot8, Cotl1, Cpeb4, Cpq, Crem, Csad, Cth, Ctsc, Ctsh, Cxcl10, Cyb5a, Cyp1a1, Cyp2e1, Dab2ip, Decr1, Depp1, Dgkg, Dmgdh, Dpp7, Dusp2, Dusp7, Echs1, Eci3, Ehhadh,
Eif5, Emc3, Eps8, Ethe1, F3, Fads1, Fam20c, Fbxo9, Fhl1, Fkbp5, Fmo1, Fmo3, Folr1, G3bp2, Gadd45a, Galm, Galnt11, Gamt, Gc, Gclc, Gdi2, Gga3, Ggh, Glb1, Glod5,
Glul, Glyatl2, Gpha2, Gsta2, Gsta3, Gstp1, Gucy1b2, Guk1, Haao, Hacl1, Hadh, Hal, Hand1, Hddc3, Herpud1, Hibadh, Higd2a, Hmga2, Hmgn1, Hnrnpa1, Hoga1, Hpgd, Hprt1, Hrg, Hrk,
Hspa5, Hspa8, Hspbap1, Igfbp3, Il2rb, Inhbe, Inmt, Inpp5b, Ipmk, Isg20l1, Ivd, Kcna2, Kdelr1, Khk, Kiaa1191, Klf15, Klf9, Kmo, Kti12, Lage3, Ldhb, Ldhd, LOC103690178, LOC120101643, LOC685548,
LOC690109, Lrpap1, Lyplal1, Macrod1, Maf, Mag, Mapre1, Mgat1, Mgst1, Mmp11, Mmp2, Mrfap1, Mrpl15, Mrpl43, Mrps5, Msmo1, Msrb1, Mtarc2, Muc17, Myo9a, Nat8f3, Ncbp1, Ndrg1, Nit1, Nit2,
Nlgn2, Npm1, Nptxr, Nr0b2, Nr1h3, Odc1, Olfml1, Olr1, P4hb, Pabir1, Pah, Palm2akap2, Pbld1, Pcbp4, Pck1, Pdk2, Pecr, Per1, Perp, Pgap6, Pgrmc1, Pkig, Plac8, Plekhb2, Pnpla2,
Pold4, Popdc2, Ppcs, Ppp2ca, Ppp2cb, Prdx1, Prelid1, Proc, Prpsap2, Psat1, Ptgds, Pttg1ip, Puf60, Pxmp2, Pxmp4, Pyroxd2, Rab11b, Rab11fip3, Rab29, Rapgef5, Rarres2, Rdh16, Ren, Rhoa, Rida,
Rin2, Rita1, Rnasek, Rnf181, Rnf5, Rnls, Rpl10a, Rps11, Rps17, Rps20, Rps3a, Rrp7a, RT1-Da, S100b, Sap30bp, Sat2, Sc5d, Sccpdh, Scd2, Scnm1, Sdhb, Selenbp1, Selenop, Sephs2, Serping1,
Sert1, Slc22a1, Slc25a10, Slc27a2, Slc2a5, Slc35b4, Slc37a4, Slc49a4, Slc4a4, Slc6a13, Slc6a18, Slc7a9, Smad5, Smim14, Snw1, Snx3, Snx5, Spp2, Spsb1, Srrm2, St6galnac3, Suclg1, Sult1a1, Sult1c2a, Tacr1,
Taldo1, Tff3, Thnsl2, Tln2, Tmbim6, Tmem252, Tmem39b, Tmlhe, Tns1, Tprg1l, Trak1, Tsc22d1, Tsc22d3, Tsc22d4, Tsku, Txn1, Txnip, Uap1l1, Ube2g1, Ubqln1, Ugdh, Upb1, Uso1, Usp2, Vamp2,
Vps25, Vps29, Vps51, Wbp2, Wdfy1, Zfp354a, Zfyve21

Down-regulated or lower (293):
Acaa2 Acadvl Acot9 Afg3l2 Agrn Ahcy Akr1a1 Akr1b1 Akr7a3 Akt1 Alas2 Anapc5 Ankmy2 Ankrd10 Ankrd13c Anpep Anxa1 Anxa5 Ap2m1 Apoe Atp1b1 Atp5f1a Atp5mc1 Atp5mc2 Atp5mc3
Atp5po Atp6ap2 Atrnl1 B3galnt1 Bri3 Btg2 C13h1orf116 C1qbp Calb1 Calm2 Capn1 Cbs Cd63 Cdc50a Cdh1 Cdipt Cdkn2c Cfl1 Cggbp1 Chchd3 Cisd3 Clcnka Clns1a Cnppd1 Col4a1
Col4a5 Comt Cops2 Cops4 Coq7 Coro1b Cox5a Cox7b Cpt1a Cr1l Creld2 Crym Cryz Ctnnal1 Cul3 Cxxc5 Cycs Cyp4a8 Dcn Ddc Diaph1 Dio1 Dis3l Dlat Dnpep
Dock8 Dpp4 Dram2 Dynll1 Eef2 Egf Ehd4 Eif4e Eif4g2 Eln Emc10 Enpep Espn Ets2 Fbh1 Fbp1 Fem1b Flna Fos Fth1 Furin Fxyd2 G0s2 Gal Gbe1
Gchfr Gclm Gfm1 Gpx3 Grhpr Gstt3 H1f0 Hao2 Haus4 Hbs1l Hnmt Hnrnpk Hnrnpm Hspa4 Hspe1 Ibsp Id2 Id3 Igfbp5 Immt Ip6k1 Irf2bpl Isyna1 Itm2c Itpa
Ivns1abp Kank1 Kat2b Kctd6 Kdelr2 Kgd4 Klc1 Klc4 Klhdc8a Lamp1 Laptm4b Ldha Ldhal1 Lrp2 Lrpprc Lypla2 Macroh2a1 Mal2 Map4k3 Marchf6 Marcks Mdh2 Me1 Med20 Mpc1
Mrpl28 Mrpl53 Mrps23 Msl2 Ndufa3 Ndufa5 Ndufb11 Ndufb5 Ndufb7 Ndufs2 Nedd4 Nedd8 Nek7 Nherf1 Nid2 Nme2 Nomo1 Nrep Ola1 Oplah Osgin1 Ostf1 Pacc1 Pank4 Park7
Pcbp1 Pccb Pcolce Pdia3 Pgam1 Pgk1 Phb2 Plcg1 Pmpca Pnrc1 Ppp1cb Ppp1r1a Prc1 Prdx2 Prph Psma5 Psmc1 Psmd11 Psme1 Psme4 Ptpn11 Pts Rab11a Rab17 Rack1
Ran Ranbp1 Rbbp6 Rbis Rere Retsat RGD1561181 RGD1564906 Rheb Rmi1 Rmnd5a Rpl10 Rpl12 Rpl23 Rpl32 Rpl6 Rps15 Rps19 Rps6 Rps8 S100a13 S100a4 Sae1 Samm50 Sdcbp
Sf3b2 Shmt2 Skap2 Slc16a1 Slc19a1 Slc22a18 Slc22a2 Slc25a3 Slc31a2 Slc38a2 Slc3a1 Slc7a12 Slco1a8 Snrnp27 Sod1 Sostdc1 Sparc Spp1 Sptbn1 Stard7 Stk10 Stmn1 Stmp1 Stt3b Sub1
Sumo3 Swi5 Tagln2 Tbca Tceal8 Tceal9 Tgm2 Tgoln2 Thap3 Timm13 Tln1 Tmed10 Tmed7 Tmem14c Tmem50a Tmem97 Tnc Tpt1 Trap1 Trappc2 Tsen34 Tspan12 Tspan3 Ttyh3 Tuba1b
Tubb4b Tubb5 Uba2 Ubl3 Umod Uqcrh Urod Vdac2 Vdac3 Vdr Vim Wdr13 Xpo7 Xylb Ybx3 Zfand6 Zfp36l1 Zfp36l2

Gene set: Tolazamide-1500 mg/kg in CMC-Rat-Kidney-3d
